Organism: Homo sapiens
Source: CM4AI KOLF21J CRISPRi Gene Perturbation Atlas, Harmonizome

Up-regulated genes (268):
FOXF1, ACTR3C, POLH, SMIM10L1, DHRS2, WNT16, SIAH3, ZNF773, SPEM1, HES2, NKX1-2, FGR, IL17F, C1QL2, RNF183, POU2AF2, SLITRK1, ASCL5, ALDH8A1, BEST3, LRRD1, FOXD4L5, TEKT2, PRTN3, NPHP4,
NPAP1, GABARAP, GABRR3, GNPTAB, SPATA22, GPC6, COPA, XCR1, FOXA1, LRRC10B, SLCO1C1, IL7R, FAM47E, H4C12, CHMP4C, HPGD, H2BC6, FBN3, ZNF200, C7orf57, SKA2, CLEC4C, PTGS1, MYL5, SKI,
GALR1, CLRN1, ELSPBP1, TAT, ARR3, CLEC6A, GALNTL5, SMPX, PITPNC1, PHF21B, H2AC1, SMIM24, TRIM73, SPPL2B, PSCA, GLOD5, ASGR2, EPHB1, CST11, VWA7, MGAM2, TMEM275, SPINK9, GMCL2, DYNLRB2,
BFSP2, RERGL, RYR2, TMEM52, ZNF563, ASCL1, BTC, C1orf162, SLC38A8, RUFY2, LPAR5, HYCC2, ATP1A4, ZMYND12, CD5, RNASE1, P2RX7, OPRM1, ZAN, MYBPC3, CCDC166, LRRC15, LCN10, OR2B6, MATCAP2,
PKP4, CHN1, SYNGR4, TNFRSF17, RHEX, CLDN18, CYP3A4, SAMD5, PRKAG3, HHLA2, IGFL4, NPFF, DIAPH1, OR9A4, UTS2, PCP4, SP6, GMDS, CBLN3, GRIA4, CBFB, PDCD1LG2, GJD2, GATA2, TEKT5,
GRAP2, FIBIN, CELF3, CD1D, AVPR1A, ERAS, ICAM2, PHOX2A, ANO3, RPL3L, PCSK5, PGR, KCNV1, HCAR1, SNTN, LILRB4, C2orf78, HLA-DQA1, ZDHHC15, DMBX1, CCR6, LGR5, PRDM12, SOWAHB, OR2V2,
SCN3A, TMC3, PIK3C2G, SPMIP9, CCDC87, SMIM35, OLFM4, CA1, PABPC1L2B, LOC107986837, TMPPE, GRAPL, ANGEL1, OR14A2, AVP, GAS2L2, ANKRD60, PAX3, CHST11, NIPAL4, VGLL3, OTOP2, LY96, PNLIPRP2, IFT172,
TSKS, TSHZ1, GOLGA6C, OR52A5, ERICH6B, C9orf57, C6orf118, ZAR1, GET4, SLC25A19, H3-7, SERPINB7, AAMDC, RGCC, TAF9B, PCDHA9, PRSS54, DKK1, C9, ATP13A4, PCDHB10, PKHD1L1, PPP1R3A, FMN2, CPSF4L,
ST6GALNAC2, SERPINA10, POU4F1, TCF7L2, CELA2A, FAM163A, KLHL30, PRDM7, CTXND2, H3-5, ECHDC2, SLITRK6, AIRIM, HADH, C5orf24, EBF3, H3C13, HGD, SMAP2, PCDHAC1, MTERF3, KRTAP5-9, COX4I2, IL5, HRH1,
KCNK4, RBP4, MEGF10, MCHR1, SEPTIN8, BMP8A, TP53INP2, STING1, BOLL, TTC16, TTC39C, GC, SLC9A3, EDDM3A, WDFY4, ERC1, FBXO16, LRRC38, LANCL3, TPRX1, WWOX, KCNJ1, KCNK3, ODAD1, DIRAS3,
ELAVL4, KITLG, SFTA2, PRL, NAPSA, LMOD3, TMIGD1, STRC, SP100, TMPRSS4, MVB12B, MAMLD1, PNMT, CD38, CDCP2, SCLT1, PPP2R2D, DGCR6

Silenced gene: ZNF865
